# Dicyclomine-645 mg/kg in Water-Rat-Heart-3d

Organism: Rattus norvegicus
Source: Enrichr library DrugMatrix
Set type: genes differentially expressed in rat or human cells and tissues after a compound
Resource: https://ntp.niehs.nih.gov/drugmatrix/

Up-regulated or higher (269):
Ypel3, Rnf114, Poglut3, Sema6a, Lamb2, Plpp3, Acsl1, Vps51, Selenop, Egln1, Rtn4, Cd36, Hadhb, Htra3, Hspa5, Psmd3, Cyb5b, Rabl6, Pde4b, Kcnt1, Slc25a30, Hrg, Slc25a20, Hipk1, Nedd4,
Map1a, Nlgn2, Zbtb7a, Iftap, Obscn, Itga7, LOC120101643, Aifm1, Clic5, Dlat, Marchf6, Septin9, Mybpc3, Popdc2, Cox10, Tmem82, Isca1, Plxnb1, Kcna2, Raly, Sars1, Pcmtd2, Nr3c1, Vdac2, Tnpo3,
Araf, Psmd2, Canx, Ghdc, Hrc, RT1-Da, Stx4, Banf1, C20h6orf136, Pecr, Slc4a3, Zfp36l1, Hectd1, Fbxw11, Cox6a2, Idh3g, Wipf1, Ak3, Dynll2, Pxmp4, Ywhah, Gja1, Echs1, Dock9, Cnot8,
Nfkb1, Isg20l1, Atp5mc3, Ugp2, Kdelr1, LOC100125365, C1h19orf81, Chst10, Klc1, Tle5, Mcee, Adamtsl4, Tmed2, Pgap6, Klf7, Septin4, Fxr2, Tatdn2, Selenbp1, Baat, Inhbe, Rpl6, Plcg1, Anxa5, Psmd4,
Akr1a1, Nap1l4, Tacr1, Smad5, Alpk3, Dlc1, Mtus1, Mllt6, Pdk2, Penk, Cpd, Ptgr1, Ctsd, Cdv3l1, Pdk1, Slain2, Myh9, Mylk3, Maf1, Dennd4b, Nptxr, Nfib, Crat, Use1, Kmt5a,
Trim63, Tnnt2, Ppm1b, Cyp4b1, Sox18, Smtn, Parm1, Adprhl1, Csde1, Lzts2, Nnt, Ptp4a3, Nexn, Got2, Copb2, Rhoa, Hmga2, Gda, Cnot7, Tmem50b, Ezh1, Dsp, Ndufb10, Rgs5, Pcca,
Pnpla2, Nol3, Mmp2, Med25, Rab11b, Ndufaf8, LOC682217, Herpud1, Lman1, Glod5, Dapk1, Plekhb2, Hprt1, Scn4a, Serf2, Pccb, Pacsin2, Shank3, Ldhb, Tns1, Ivns1abp, Ube2b, Hspb6, Slc35f5, Zeb1,
Kmt2b, Lamtor2, Optn, Mgat3, Tmpo, Golga4, Kat2b, Mrfap1, Coa5, Adora3, Kmt2e, Tnni3, Psma1, Gapvd1, Clu, Mag, Rnf10, Pklr, Nsmaf, Ivd, Pabir1, Sptbn1, Snx33, Ndufs7, Klf9,
Kcnj8, Isyna1, Ccnd2, Ccng1, Sirt5, Id3, Med1, Ndufa5, Perp, Acadl, Myadml2, Man1c1, Rmnd5a, Rhot1, Rere, Dnajc8, Hfe, Ddx6, Mfn2, Ccdc47, Lrp1, Cxxc5, Bsg, Plin3, Creg1,
Rac1, Cyp2e1, Lamp2, Fundc1, Txndc12, Coq10a, Slk, Pln, Cbx6, Tsc22d4, Gypc, Rcan2, Actn2, Ip6k1, Jup, Hipk2, Cstb, Phldb1, Wbp2, Hspb7, Arhgap21, Agl, Pum2, Uqcrc2, Cep128,
Hbs1l, Mbd3, Mrps5, Bag6, Lcp1, Dusp2, Slc6a8, Acox1, Srrm2, Tor1aip1, Ibsp, Suclg1, Ctdsp1, Capn15, Mepce, Cryab, Sert1, Cul3, Napa

Down-regulated or lower (331):
Abra, Acaa2, Acadm, Acta1, Acta2, Actr10, Adamts1, Adsl, Akt1, Alas1, Alas2, Aldh6a1, Alkbh3, Anapc11, Ankrd10, Ankrd13c, Anp32e, Anxa1, Ap2m1, Apoo, Arf4, Arid2, Arl6ip5, Atf3, Atp5f1a,
Atp5f1c, Atp5f1d, Atp5mc1, Atp5mf, Atp5pb, Atp5po, Babam2, Bag2, Baiap2, Bcap31, Bckdhb, Bckdk, Bpgm, Bpnt1, Bri3, Btg2, Bzw2, C1h11orf58, C1qbp, Calm2, Calm3, Casq1, Casq2, Cav3, Cavin2,
Cavin3, Ccdc141, Ccdc80, Ccn2, Cd63, Cd74, Cfap20, Cfl1, Chkb, Churc1, Ciao2b, Cib1, Cisd1, Cltc, Col4a1, Col4a5, Col5a1, Col5a3, Col6a1, Col6a3, Cops6, Coq7, Cox14, Cox7a2l, Cox7b,
Cr1l, Cs, Csrp3, Cycs, Dcn, Ddit4l, Depp1, Dhrs11, Dnajc15, Dnpep, Doc2g, Dram2, Dstn, Dusp7, Dynll1, Eef1b2, Eef1g, Ehd1, Ehd4, Eif3h, Eif4e, Eln, Emc10, Enc1, Esd,
Etfb, Fabp4, Fam162a, Fbxw5, Fhl1, Fos, Fth1, G0s2, Gask1b, Gclm, Gtf2h5, Hacd1, Hdip1, Hhatl, Hmgb1, Hmgn3, Hnrnpk, Hnrnpm, Hsbp1, Hspb3, Hspe1, Hypk, Idh3a, Ifngr1, Igfbp5,
Ilk, Immt, Inpp5a, Iqsec2, Irf7, Itgb1bp2, Itm2c, Itpa, Kank1, Kdelr2, Klhl41, Pnp, Krcc1, Lamb1, Lamtor4, Ldaf1, Ldb3, Ldha, Ldhal1, Lgals1, Lmcd1, Lmod2, LOC685548, LOC690109, Lrpprc,
Lsm5, Ltap1, Luc7l2, Lypla2, Mcrip2, Mdh2, Mfap5, Mgp, Micos10, Mlip, Mmp14, Mpc1, Mrpl15, Mrpl17, Mrpl27, Mrpl28, Mrpl4, Mrpl41, Mrpl42, Mrps12, Mrps25, Mrps30, Mrps33, Mrps7, Mxd4,
Myadm, Myl3, Ndrg4, Ndufa3, Ndufb11, Ndufb5, Ndufb7, Ndufb8, Ndufs2, Ndufs6, Ndufv2, Nedd8, Nid2, Nit2, Nme2, Nrep, Ntmt1, Pacc1, Paqr6, Park7, Pcbp1, Pcolce, Pdcd6ip, Pde4dip, Pdlim1,
Pdlim3, Pdlim4, Pfdn1, Pgam1, Pgk1, Phb2, Phpt1, Pitpnb, Pkp2, Pla2g5, Plpp7, Pmm2, Pmpca, Polr2f, Postn, Ppif, Prkd2, Prpf6, Prph, Psenen, Psma2, Psma5, Psma6, Psmb3, Psmb4,
Psmb7, Psme1, Pts, Rack1, Ran, Rbbp7, Rbis, Rbm18, Rbpms, RGD1561181, RGD1565157, Rheb, Rhoc, Rnase4, Rpl10, Rpl23, Rpl29, Rpl32, Rpl35a, Rpl39, Rps10, Rps11, Rps15, Rps17, Rps19,
Rps20, Rps3a, Rps5, Rps6, Rps8, Rpsa, RT1-DMb, Rtl8a, S100a13, S100a16, Sar1b, Schip1, Sdhb, Sdhd, Selenof, Selenoh, Selenow, Sertad1, Sh3bgr, Slc25a4, Slc4a1ap, Sln, Smim7, Smpd1, Snrnp27,
Snrpb, Snrpel1, Sod1, Sorbs2, Sparc, Spink8, Spop, Stmn1, Sub1, Tagln, Tagln2, Tbca, Tceal8, Tcp1, Tfrc, Tgm2, Thada, Timm10, Timm13, Timm23, Tmed7, Tmem11, Tmem134, Tmem14c, Tmem256,
Tmem38a, Tmem65, Tnfrsf12a, Tpm1, Tpm2, Tppp3, Tprg1l, Tpt1, Trim35, Tsc22d1, Ttc13, Tubb4b, Txn1, Txnip, Uba2, Uqcrh, Urod, Usp28, Usp5, Vdac3, Vegfa, Vim, Wdr1, Wdr13, Wdr83os,
Wls, Wsb2, Xirp1, Ybx3, Zfand6, Zfx
